Gene list: BRD-K22691925
Species: Homo sapiens
Database: Harmonizome dataset LINCS L1000 CMAP Chemical Perturbation Consensus Signatures
Set type: small molecule perturbation
Association: gene-small molecule associations by differential expression of gene following small molecule perturbation
Measurement: gene expression by L1000 assay

Increased expression (96):
- STAT5B (signal transducer and activator of transcription 5B)
- TOPBP1 (DNA topoisomerase II binding protein 1)
- ZDHHC3 (zDHHC palmitoyltransferase 3)
- MIS18BP1 (MIS18 binding protein 1)
- CHMP4A (charged multivesicular body protein 4A)
- POU4F2 (POU class 4 homeobox 2)
- GRK4 (G protein-coupled receptor kinase 4)
- GFM1 (G elongation factor mitochondrial 1)
- LDHAL6B (lactate dehydrogenase A like 6B)
- SLC35B1 (solute carrier family 35 member B1)
- IMPG1 (interphotoreceptor matrix proteoglycan 1)
- SHCBP1L (SHC binding and spindle associated 1 like)
- NT5M (5',3'-nucleotidase, mitochondrial)
- TSBP1 (testis expressed basic protein 1)
- AIPL1 (AIP like 1 HSP90 co-chaperone)
- METRN (meteorin, glial cell differentiation regulator)
- CBLN1 (cerebellin 1 precursor)
- ZNF407 (zinc finger protein 407)
- ST18 (ST18 C2H2C-type zinc finger transcription factor)
- ZNF8 (zinc finger protein 8)
- CXCL11 (C-X-C motif chemokine ligand 11)
- SPOP (speckle type BTB/POZ protein)
- GPX5 (glutathione peroxidase 5)
- APOL6 (apolipoprotein L6)
- CCT6B (chaperonin containing TCP1 subunit 6B)
- SLC6A16 (solute carrier family 6 member 16)
- LPAR6 (lysophosphatidic acid receptor 6)
- MBNL3 (muscleblind like splicing regulator 3)
- EPPIN (epididymal peptidase inhibitor)
- NME1 (NME/NM23 nucleoside diphosphate kinase 1)
- DRC8 (dynein regulatory complex subunit 8)
- TRAT1 (T cell receptor associated transmembrane adaptor 1)
- ADAM3A (ADAM metallopeptidase domain 3A (pseudogene))
- SIGLEC6 (sialic acid binding Ig like lectin 6)
- CLEC1B (C-type lectin domain family 1 member B)
- CADPS (calcium dependent secretion activator)
- SP2 (Sp2 transcription factor)
- RNF32 (ring finger protein 32)
- TSFM (Ts translation elongation factor, mitochondrial)
- LRCH1 (leucine rich repeats and calponin homology domain containing 1)
- CASP5 (caspase 5)
- HGD (homogentisate 1,2-dioxygenase)
- RBMXL2 (RBMX like 2)
- CT62 (cancer/testis associated 62)
- CR2 (complement C3d receptor 2)
- DDX43 (DEAD-box helicase 43)
- GID4 (GID complex subunit 4 homolog)
- CAPN11 (calpain 11)
- CTAGE1 (cutaneous T cell lymphoma-associated antigen 1)
- GPR85 (G protein-coupled receptor 85)
- HERC4 (HECT and RLD domain containing E3 ubiquitin protein ligase 4)
- CCDC144A (coiled-coil domain containing 144A)
- ZNF135 (zinc finger protein 135)
- CACNA1C (calcium voltage-gated channel subunit alpha1 C)
- TRIM48 (tripartite motif containing 48)
- REXO5 (RNA exonuclease 5)
- PDHA2 (pyruvate dehydrogenase E1 subunit alpha 2)
- OS9 (OS9 endoplasmic reticulum lectin)
- POM121L9P (POM121 transmembrane nucleoporin like 9, pseudogene)
- BRDT (bromodomain testis associated)
- STAMBPL1 (STAM binding protein like 1)
- ADAM2 (ADAM metallopeptidase domain 2)
- CCL15 (C-C motif chemokine ligand 15)
- XIAP (X-linked inhibitor of apoptosis)
- MORC1 (MORC family CW-type zinc finger 1)
- SLC12A6 (solute carrier family 12 member 6)
- GRM1 (glutamate metabotropic receptor 1)
- CDC40 (cell division cycle 40)
- EIF4ENIF1 (eukaryotic translation initiation factor 4E nuclear import factor 1)
- ELSPBP1 (epididymal sperm binding protein 1)
- METTL1 (methyltransferase 1, tRNA methylguanosine)
- CCDC186 (coiled-coil domain containing 186)
- FCGR1A (Fc gamma receptor Ia)
- ZNF81 (zinc finger protein 81)
- ECM1 (extracellular matrix protein 1)
- SLC25A31 (solute carrier family 25 member 31)
- ZPBP (zona pellucida binding protein)
- SPTLC3 (serine palmitoyltransferase long chain base subunit 3)
- SEZ6L2 (seizure related 6 homolog like 2)
- SLC30A1 (solute carrier family 30 member 1)
- LIN7A (lin-7 cell polarity scaffold A)
- NAIP (NLR family apoptosis inhibitory protein)
- FIS1 (fission, mitochondrial 1)
- SOCS7 (suppressor of cytokine signaling 7)
- NKIRAS2 (NFKB inhibitor interacting Ras like 2)
- CRYBG2 (crystallin beta-gamma domain containing 2)
- ADCYAP1 (adenylate cyclase activating polypeptide 1)
- SYCP2 (synaptonemal complex protein 2)
- ENOSF1 (enolase superfamily member 1)
- RAB27B (RAB27B, member RAS oncogene family)
- AMT (aminomethyltransferase)
- ANKRD7 (ankyrin repeat domain 7)
- DCAF17 (DDB1 and CUL4 associated factor 17)
- TSC2 (TSC complex subunit 2)
- H1-5 (H1.5 linker histone, cluster member)
- NUDT13 (nudix hydrolase 13)

Decreased expression (65):
LYN CDC42 HSD17B10 MAMLD1 NRG2 DUSP13B IL1RAPL2 ATRX SCGB1D1 AIRE PUF60 KYAT1 ZNF324B KCNJ1 PKNOX2 PRAMEF11 LZTS1 HOXA5 MRC2 ZFP30 MTNR1A RABGAP1 PFKL RABL6 GJD2
KIR2DL1 GJA8 EXTL1 GABRR2 ROR1 EPCIP PBX3 ACKR2 POPDC3 AQP2 SRSF6 CHPT1 GUCY2D LENEP MASP1 RBM39 PCDH9 PCDHA3 NEBL FAF1 CTNNB1 FAM163A KCNS1 OR2H2 ITGB6
HYDIN C1orf159 APBB2 SATB2 ZNF271P FRMPD1 TFDP3 PPP1CB CDON C11orf16 EYA4 RAB3IL1 IDH2 ADAMTS13 LZTS3
